Gene set: levetiracetam rattus norvegicus gpl1355 hippocampus gds1864 chdir
Species: Rattus norvegicus
Database: Enrichr library Drug Perturbations from GEO 2014
Study: GDS1864
Set type: genes differentially expressed after treatment with a drug or compound
Resource: http://www.ncbi.nlm.nih.gov/geo/

Up-regulated or higher (378):
mt-Co2, Nbea, Id2, Rps25, Ndufb4, BF283386, Csnk1a1, Gng10, Ddx6, Sc5d, AW143805, Hycc2, AI410861, AA996804, BI292687, Vps35, Ciao2a, Cnr1, Nckap1, Dusp6, BE105050, Clcn3, Elmod1, AA963228, Rasd2,
Scg2, Acyp2, Myo5a, Sptbn1, Ptpn4, AI716512, Gria2, Aqp4, Alcam, Gpm6b, Itm2b, Ryr2, Rps20, BG374299, Gja1, AW531272, BM384889, AW528486, Marchf6, Cdc50a, Cadm1, Atp6v1d, BF285511, Hspa8, BG668477,
Jund, Ttyh1, Atg4c, Nefl, Tubb2a, Wtap, Cxcl12, BI292028, Sorbs2, BF285731, Atp2a2, BI295997, Larp4b, Hspa12a, Selenow, Pum1, AI236136, Dhx36, Rps21, AA996970, Tnks2, Rbfox1, AI599349, Nrcam, Hint1,
Rps7, Hnrnpu, BG373455, BI282819, Syt4, AW526373, Napb, Epha4, AI511069, Hectd1, Rpl17, Tstd3, Dpysl2, Rpl22l1, AW527690, BF408443, BG372752, BE108246, Ranbp2, Hmgb1, Rpl35, Plcl1, Pdia3, Zbtb20, Ptbp2,
AI228756, Ptn, Clasp2, Rps17, Cdc40, Sez6l2, Dgkb, BE110761, AW532489, Ptgds, Mapre3, BE116020, Hspa4, Arf3, Rps16, Ywhag, BF397301, AA799607, BG666712, Ttr, BE109141, BM958512, Tm9sf3, Rpl26, Sv2a,
Gprasp1, BE116566, Nrxn1, AI008646, AW523578, BG672598, BF415436, AI011716, Plp1, Sv2b, BI294852, Lrrc8b, AW521721, Fgf13, Klhl2, Wdfy3, Rasgrf2, Kpna1, Tmem106b, Rps27a, AI170706, Tp53bp2, Rapgef4, Sec23a, BF418132,
BI288538, Arid1b, Akap11, Gabarapl1, Atp2b1, Rps14, LOC683844, Csnk2a1, Tmsb4x, Rpl13a, AI102364, Enc1, BG673216, Map2, Ndfip2, Sik3, Hapln4, Tsc22d1, LOC679885, AI008409, BE102621, Pgk1, Zbtb11, Trio, AW528643,
Rpl21, BF283704, Klhl9, Ttc3, Skp1, Ly6h, BE115243, AI407797, Ank3, Cdo1, Acsl4, Nr3c2, AA998677, Ubc, AI600081, BF396709, Hspe1, AA943917, Pip5k1a, Zfr, Usp14, BE117009, 1381615_AT, AI710284, Aak1,
AA957343, AI102401, Camk2a, Eps15, AI043753, Pcdh8, Atp6v1a, Hspa5, Pomp, Rtn3, Nrip3, BE110655, 1372334_AT, Cpd, Atp5mk, Mtpn, App, Dgkg, AA943569, Cox7a2, Hbb-b1, Cacybp, Ube4b, AW142765, BE096367,
Ppp3r1, Arhgef9, Gabra5, Kcnd2, Cnksr2, Wasl, C1ql3, Map2k1, Apod, Actb, BF395964, Tspyl1, mt-Nd1, Ppp3ca, Epn2, Kcnab1, Strap, Pafah1b1, Map1b, Morf4l1, Rpl30, AW523888, C1d, BF289100, Atp5mg,
Atp1b1, Pcdh20, 1392013_AT, Amd1, AA818127, BE117491, BF555171, Cnih2, Rnf44, BF554226, BE109064, Hacd3, Nsf, Slc24a2, Gng2, AI385237, Rb1cc1, Pgm2l1, Serinc1, Rhoa, Kifbp, AA892765, Ccng1, Mgll, AI102190,
1383212_AT, AI406637, AI555855, Eef1b2, Zfp638, Plppr4, Thy1, Ola1, AW521376, Cox7b, Adarb1, Canx, Rps15a, Gpm6a, AA945986, Bcl11b, Atp6v0c, Nedd4, Klhl7, Ptges3, AA874846, Uqcrh, Nucleolin, Cycs, Ncoa1,
AI177428, AI598434, Sorl1, Arpc4, Chst1, Hsp90aa1, Rpl27, BE116029, AA943432, LOC100365443, Vsnl1, Sel1l, Ppp3cb, Ppp1cb, Hbbl1, BG671922, Elavl2, Calm1, Peg3, BE095847, Pcmtd2, Ptprn, BI291393, 1375676_AT, AI100827,
Gabbr2, BF550844, BE113281, Prkce, Atp6v1g1, AI408858, Bltp2, Kpna4, AI408351, Oxr1, Rpl32-ps3, Cox6c, Stk32c, Tmed7, Ctsd, BE101088, Ythdf2, Atl1, 1371776_AT, Cap2, Vcp, AI412389, Ctnnb1, AI715484, Fam237a,
AI172313, Ndufs5, BE095699, BE119400, Prickle2, BF393639, AI411370, Hba-a2, Bsn, Plk2, Pja2, BE109912, AI234712, Mob4, Retsat, Chn1, Sh3bgrl, Rpn1, Hsph1, Wipf3, Sec62, AW528353, Il6st, BE099838, Ank2,
AI454052, AI230431, Rtn4

Down-regulated or lower (311):
1391256_AT, 1392598_AT, AA799542, AA943983, Acot7, Actg1, Agap3, AI012601, AI103622, AI103917, AI171529, AI227731, AI228978, AI236027, AI454332, Akr1a1, Akr1b1, Aldoc, Anapc5, Ap2m1, Aplp1, Apoe, Arf1, Arhgap21, Arpp21,
Atf4, Atf5, Atp1a2, Atp5f1b, Atp5f1c, Atp5f1d, Atp5mc3, Atp5mf, Atp6ap2, Atp6v0d1, Atp6v1b2, Atp6v1e1, Atxn10, AW435415, AW522530, AW524563, AW527871, AW535283, Basp1, Bcas1, BE104709, BE107169, BE113111, BF396614, BF397229,
BF398756, BF403383, BF418394, BF521753, BG375419, BG380454, Bhlhe40, Bhlhe41, BI274450, BI274487, BI298306, BM383645, Brsk1, Calm3, Caly, Camk2b, Capzb, Ca11, Cck, Cd81, Cdh22, Cfl1, Chchd10, Clk1, Clstn1,
Clu, Cnp, Cnrip1, Cox4i1, Cox5b, Cox8a, Cplx1, Crym, Csde1, Ctbp1, Cyc1, Dbndd2, Ddit4, Ddx39b, Dnm1, Dnpep, Dtx3, Dync1li1, Dynll1, Dynll2, Dynlrb1, Edf1, Eef1a2, Eef1g, Eid1,
Eif1, Eif3f, Eif4h, Eno1, Fkbp1a, Foxg1, Fth1, Fus, Gabarapl2, Gabbr1, Gabra1, Gap43, Gapdh, Gdi1, Gfap, Glrx3, Glul, Gnas, Gng5, Gpx4, Gstm7, Gstp1, Guk1, H3f3b, Hk1,
Hmgb1-ps33, Hmgn3, Hnrnpa1, Hnrnpa3, Hnrnpab, Hnrnpd, Hnrnpdl, Hpca, Hpcal4, Hsp90ab1, Ifi27, Impact, Iscu, Itih3, Itm2c, Jpt1, Kifap3, Kifc2, Lcmt1, Ldhb, Lingo1, LOC100361467, Rps18l5, LOC100363838, LOC363306,
Ak5, Rps2-ps42, Hbb-bt, Luc7l3, Map1lc3a, Mapk8ip3, Marcks, Marcksl1, Mat2a, Matr3, Mbp, Mdh1, Mgst3, Mid1ip1, Mink1, Mllt11, Mobp, Mrfap1, mt-Co1, mt-Cytb, Mt3, Mtch1, Myl12b, Napa, Naxe,
Ncdn, Ndrg2, Ndrg4, Necap1, Nedd8, Nnat, Npm1, Nptx1, Nrep, Nsg1, Oaz1, Opalin, Pabpc1, Pabpn1, Pcdhga1, Pcsk1n, Pebp1, Pfkp, Pfn2, Phactr1, Plekhb1, Pnma8b, Ppia, Ppp1ca, Ppp1r1a,
Ppp2cb, Prdx1, Prkar1b, Prnp, FAM213A, Psat1, Psmb5, Psmd11, Psmd6, Ptma, Ptpn11, Ptpn5, Qdpr, Rab1a, Rab3a, Rabac1, Rac1, Rack1, Rasgef1a, Rasgrf1, Rbbp4, Rbm3, Rbm5, Rsrp1, Meg3,
Rgs4, Rhob, Rnf187, Rpl10, Rpl10a, Rpl11, Rpl15, Rpl18a, Rpl23, Rpl28, Rpl29, Rpl3, Rpl31, Rpl38, Rpl4, Rpl5, Rpl7a, Rpl8, Rplp0, Rplp1, Rpn2, Rps11, Rps2, Rps24, Rps27,
Rps5, Rps6, Rps8, Rps9, Rpsa, Rraga, Rtn1, S100b, Sat1, Satb1, Scn3b, Septin4, Serbp1, Slc17a7, Slc1a3, Slc22a17, Slc25a3, Slc25a4, Slc3a1, Slc3a2, Slc6a1, Slc6a17, Slc7a11, Snca, Sncb,
Snhg11, Snrpn, Snurf, Sod1, Sox4, Spcs1, Srp14, Srsf2, Srsf5, Stmn1, Stmn2, Stmn3, Stub1, Stx7, Stxbp1, Sub1, Synj1, Sypl1, Tecr, Thtpa, Tmed2, Tmem130, Tmem59l, Tpi1, Tspan7,
Tspyl4, Tuba1b, Uchl1, Uqcrfs1, Vdac2, Ypel3, Ywhah, Ywhaq, Ywhaz, Zfand5, Zwint
